Organism: Homo sapiens
Source: Harmonizome dataset Carcinogenome Chemical Perturbation Carcinogenicity Signatures
Set type: small molecule perturbation
Association: gene-small molecule perturbation associations by differential expression of gene following small molecule perturbation
Measurement: gene expression by L1000 assay

Increased expression (27):
GSTZ1, CHN1, P4HTM, MYLK, PPP1R13B, RXYLT1, DIPK1A, AMDHD2, E2F2, ADRB2, MSRA, IKZF1, PPARG, MAP7, HOXA10, CIAO3, CHMP6, BIRC2, H2BC12, DCUN1D4, SKIC2, CAMSAP2, DYNLT3, RPS6KA1, FRS2,
PLP2, EDN1

Decreased expression (24):
CCNB2, ST6GALNAC2, IARS2, ZMIZ1, SLC7A5, LDHD, DNM1L, UGDH, TRIB3, MRPS2, DSG2, ITGB1BP1, CAB39, LPGAT1, OXA1L, DDX3Y, LOC124907782, CHMP4B, EIF5, TM9SF3, TCEAL4, ATP6V1D, CASC3, MAP4K4

Gene list: CRCGN010_HEPG2_24H:P22
benzoic acid, sodium 5.03 um perturbation at 24 h in HEPG2 (Carcinogenome)
